Emergent Ig-Transmembrane Vsig Iii GSE146312 1
Homo sapiens, Enrichr library RNAseq Automatic GEO Signatures Human

Study: GSE146312
Set type: genes differentially expressed between conditions of a GEO RNA-seq study

Up-regulated or higher (250):
PRCP, CD55, RP11-1217F2.22, HYOU1, CAVIN1, TCEAL9, RHOF, CCDC50, TCEAL1, IGF2, MAP2, ABCC4, SLC12A4, ZNF525, ZNF117, HMGCS2, ZNF736, ANKRD29, COTL1, ZNF675, SEL1L, ZNF649, KIRREL1, ZNF91, ZNF595,
NUCB2, WNT10A, KIAA1549, RUSC2, UNC93A, GABRP, GCLM, FKBP10, CAV1, UBASH3B, CEP15, ZNF585A, PCSK5, AC027612.6, MTND5P6, CALB2, FKBP14, HECTD4, DCBLD2, ZNF350, FICD, EHBP1, SYNE1, DDIT3, TUT4,
ALCAM, PRSS1, KRT80, TMEM127, SLC6A9, TENM1, TTC7A, ANK1, ZNF566, SLC7A5, AHNAK2, KIAA0513, ZNF613, RDH10, SYT13, MOCOS, SOCS7, IL6R, AKR1C1, MCFD2, CELSR1, ABCG2, ARMCX3, KLK8, BMP4,
EXOC6B, ERN1, MTCO3P10, ZNF140, RDX, TIMP2, LOXL4, NEB, ITPRIP, JCAD, GGH, ZNF681, KIF21B, ZNF790, SLC23A2, SCEL, TMPRSS13, EIF2AK3, PACSIN3, AP005901.1, TCEAL4, ZNF84, PIWIL4, SLC4A11, MBNL2,
TANGO6, ZNF607, SSR3, ZNF605, CDC42BPA, PRSS2, SIK3, ITGAM, PEAR1, ROBO4, ZNF329, SENP2, SPIRE1, MDFI, ZNF585B, ZNF141, SDCCAG8, RHOQ, ZNF486, CSAG1, CD99, GUSBP10, LGR5, KIAA1549L, NCOA1,
TGM2, CHRD, ZNF550, SLC35F6, OBSCN, TRIM16L, SH2B3, WARS1, ZNRF3, ARMCX6, ETV5, SYVN1, ZNF615, NIBAN1, ZNF567, PHGDH, INPPL1, ZNF300, SLFN5, MAOB, B3GALNT2, SLC3A2, RP11-255H23.2, ZNF253, SACK1F,
PRSS16, WFS1, TCEAL3, CEP170, TGFBR3, ARL4C, IGFBP6, ZFAND2A, ROCK2, MAGEA6, ZNF614, KPNA4, AKAP12, MKRN3, IL1RAP, RAB11FIP5, DNAJB9, MOB3C, ZSCAN12P1, ALDH3A1, ZNF850, RCN1, GALNT6, ALOX5, FOSL1,
DENND5A, PRSS23, TGFB1, MSLN, HSPA5, ZNF529, DNAJC3, ZNF432, SESN2, GULP1, XRRA1, MAGEA3, LAMB3, GRB10, SERPINB8, ZNF480, HEATR5B, ZNF420, CTSL, ADCY3, DNAJB11, GPX3, GCLC, ZNF571, SLC7A1,
SEMA4F, BLMH, ABLIM3, BEST1, ZNF100, BACE1, LCN2, ABCC2, SLC23A3, OSGIN1, LAMP3, ZNF83, CAPRIN2, ADM2, GLI1, PROM2, PSAT1, ATP11C, SAV1, CAV2, GCKR, ZNF841, MAGEA12, UGT1A6, ANO1,
GDPD5, KLC2, SRXN1, ZNF268, ZNF260, ZNF808, ZNF737, HERPUD1, HK2, B3GNT7, DPYD, ATP8B2, ZNF548, CLIP4, MEGF6, FKBP11, DHRS2, CLDN1, ZNF611, CACNA2D4, ZNF569, SPTSSB, GNB1L, SLC9D1, TRIM60P18

Down-regulated or lower (250):
TMPRSS2, RP11-371A22.1, GNE, ARSJ, NELFCD, SMIM31, CD164, CTSZ, MTCL1, SAMD10, TM4SF4, FCGBP, IFT74, GTF3C6, COL27A1, MAOA, ITGA1, SIDT1, MTSS2, ACER2, YTHDF1, PRR15L, LIMCH1, DOP1B, PSMA7,
AFAP1L2, AQP5, GNAI1, RAP1GAP, PROS1, SLITRK6, VSIG1, UHRF2, CBLC, MAP7, SH3BGRL2, GNAS, GPA33, TSPYL1, ZHX2, MRGBP, RAE1, TLE4, ABRACL, SEMA3E, FER1L6, ATP5F1E, CSTF1, SNCG, CLRN3,
PLOD2, AZGP1, RP11-278L15.6, ATAD2, SLC22A23, FAM3D, PTPRK, TGFBI, SYTL2, ZNF331, CDC50A, VMA21, DIP2C, ST6GAL1, CDH3, SERPINB1, GOLM1, HECA, RHOBTB3, HEPACAM2, GRAMD1B, CRIP2, IQGAP2, BCKDHB, PNISR,
NOX1, ATP1B1, KLK11, RTEL1, PKIB, TPD52, CEACAM6, GCNT1, MAL2, QPCT, MANEA, DEGS2, ROR1, FOXA1, SMARCA2, NEBL, DENND11, STYK1, SPIRE2, CKMT1A, PTGS2, BCAS1, PREP, F2R, TMEM168,
RAB22A, MYCL, CXCR4, ADGRG6, SOX4, DNAJC15, DMXL2, PHLDB2, PCSK9, GBP3, MROH6, CASP8AP2, HMGN3, DYRK2, ARFRP1, SLC2A4RG, AQP3, PPP1R3D, PRKACB, PAPSS2, SLC12A2, THSD4, LRRC31, SYBU, TRAF5,
MRAP2, FAR2, HAUS6, UCKL1, GMEB2, C3orf52, TMLHE, TPM1, RP4-583P15.15, SERPINE2, OSBPL2, MTG2, PROM1, MUC13, DENND4C, MARCKS, REPIN1, MLPH, HMGB3, MRPL23, KRT20, GMDS, CDC42EP5, XK, S100A4,
SACK1E, ADRM1, PLD1, CLDN12, DNAJC5, AURKA, BAG1, AK3, LSM14B, CYTH2, CAPN9, GASK1B, TCFL5, ITPR2, SMAD1, CD24, DOP1A, SELENOW, MIMS2, LPCAT1, MYB, BGN, PPM1H, SEMA3F, MCAM,
DIDO1, OGFR, ALDH1A1, LIME1, ANXA13, NPDC1, RP11-667K14.8, AKR1E2, SEMA3C, CAMK2D, CA9, HES6, TEAD2, RTF2, GALNT7, PTK6, PHGR1, GLUL, PLAC8, PLA2R1, KLHL9, NEURL1, NR3C2, MYO1B, SORL1,
MED23, MXI1, GID8, SAMD4A, CDH1, SNX14, BTNL9, WASHC5, LRATD1, LGMN, PRELID3B, CDH17, PLCH1, ERN2, TENT5A, CXADR, TBC1D9, TFF3, ST3GAL1, ZGPAT, STX7, RHOBTB1, PLEKHG3, RAB27B, PPP1R9A,
RPS21, OAS1, PCMTD2, RBM38, H3C3, FOXA3, ZNF337, CCN2, PPFIBP2, OTULINL, SPINK4, DLL4, MAP3K5, PLIN2, ARFGAP1, FRYL, SS18L1, B3GNT3, TPD52L2, PRPF6, IGFBP2, ATP2A3, ST6GALNAC1, KLF12, REG4
